CRCGN010_HEPG2_24H:E13
Homo sapiens, Harmonizome dataset Carcinogenome Chemical Perturbation Carcinogenicity Signatures

2-methyl-4-oxo-3-(2-propynyl)-2-cyclopenten-1-yl 2,2-dimethyl-3-(2-methyl-1-propenyl)cyclopropanecarboxylate 21.18 um perturbation at 24 h in HEPG2 (Carcinogenome)

Set type: small molecule perturbation
Association: gene-small molecule perturbation associations by differential expression of gene following small molecule perturbation
Measurement: gene expression by L1000 assay

Increased expression (48):
E2F2 CTSL TXNRD1 AMDHD2 INPP1 SQSTM1 TREM1 STAP2 UGDH RRAGA MYLK CIAO3 RRS1 MLLT11 CCL2 ABCC5 UBQLN2 HLA-DMA SLC75A1 PPARG CCNF CCDC92 MVP ALAS1 CTNNAL1
HERC6 CHMP6 VAT1 MAP7 FOSL1 CXCL2 JADE2 MAST2 LCN2 MROH7 LPAR2 NANOS3 TUBB6 TOMM34 ABCB6 FSD1 CBR1 XPNPEP1 PSMB10 SSBP2 CDC45 STUB1 ADO

Decreased expression (40):
CCNB2, LDHD, TARBP1, HERPUD1, NRIP1, KDM3A, TP53BP2, HSPB1, OXA1L, IARS2, FAIM, MAPK13, HSD17B11, SLC7A5, CCNB1, ABL1, PCNA, CHEK1, TLE1, TLR4, IDH1, YME1L1, TRIB3, CDC25B, RPIA,
MYCBP, NFKBIA, DNAJA3, P4HA2, TM9SF3, PSRC1, LSM5, LYPLA1, USP6NL, HMGCS1, MOAP1, VAV3, PIGF, EDN1, KIF14
